Organism: Homo sapiens
Source: Harmonizome dataset Carcinogenome Chemical Perturbation Carcinogenicity Signatures
Set type: small molecule perturbation
Association: gene-small molecule perturbation associations by differential expression of gene following small molecule perturbation
Measurement: gene expression by L1000 assay

Increased expression (26):
E2F2 PRKCH TIAM1 LCN2 NR1H2 ADO IKBKE ATP11B MLLT11 CHN1 JADE2 CBR3 DCUN1D4 SEH1L DCHS2 NOSIP CIAO3 HAX1 EPHA3 S100G TXK NUDT9 TBC1D31 LCT TXNL4B
HS2ST1

Decreased expression (21):
HSPB1 TLR4 CCNB2 LDHD CSK IDH1 PCNA TRIB3 ZNF586 EGF RFC2 NRIP1 HMGCS1 ASAH1 HERPUD1 LAP3 ACAA1 OXA1L TLCD3A FIS1 CPB1

Set: CRCGN009_HEPG2_24H:F18
tolazamide 1.25 um perturbation at 24 h in HEPG2 (Carcinogenome)
